Set: CPC018 A549 24H-bufalin-10.0
Species: Homo sapiens
Database: Enrichr library LINCS L1000 Chem Pert
Set type: genes differentially expressed after treatment with a drug or compound
Resource: https://clue.io/

Up-regulated or higher (131):
- ADAM22 (ADAM metallopeptidase domain 22)
- AKR1B1 (aldo-keto reductase family 1 member B)
- ALDH18A1 (aldehyde dehydrogenase 18 family member A1)
- ALDH3A1 (aldehyde dehydrogenase 3 family member A1)
- AMDHD2 (amidohydrolase domain containing 2)
- ANGPTL2 (angiopoietin like 2)
- ANKRD10 (ankyrin repeat domain 10)
- AP2S1 (adaptor related protein complex 2 subunit sigma 1)
- APBA1 (amyloid beta precursor protein binding family A member 1)
- APOO (apolipoprotein O)
- AQP1 (aquaporin 1 (Colton blood group))
- ARHGAP33 (Rho GTPase activating protein 33)
- ARHGAP35 (Rho GTPase activating protein 35)
- ARHGEF3 (Rho guanine nucleotide exchange factor 3)
- ARIH1 (ariadne RBR E3 ubiquitin protein ligase 1)
- ASIC2 (acid sensing ion channel subunit 2)
- ATP11A (ATPase phospholipid transporting 11A)
- ATP5F1D (ATP synthase F1 subunit delta)
- ATPAF2 (ATP synthase mitochondrial F1 complex assembly factor 2)
- AURKA (aurora kinase A)
- BAP1 (BRCA1 associated deubiquitinase 1)
- BCLAF1 (BCL2 associated transcription factor 1)
- BMP10 (bone morphogenetic protein 10)
- C11orf71 (chromosome 11 open reading frame 71)
- C1D (C1D nuclear receptor corepressor)
- C1orf35 (chromosome 1 open reading frame 35)
- C6orf62 (chromosome 6 open reading frame 62)
- CA4 (carbonic anhydrase 4)
- CALU (calumenin)
- CAP2 (cyclase associated actin cytoskeleton regulatory protein 2)
- CAPN10 (calpain 10)
- CASP10 (caspase 10)
- CCDC59 (coiled-coil domain containing 59)
- CCDC92 (coiled-coil domain containing 92)
- CCND3 (cyclin D3)
- CCR9 (C-C motif chemokine receptor 9)
- CD44 (CD44 molecule (IN blood group))
- CEP72 (centrosomal protein 72)
- CEP76 (centrosomal protein 76)
- CETN1 (centrin 1)
- CHD8 (chromodomain helicase DNA binding protein 8)
- CHMP1B (charged multivesicular body protein 1B)
- CLDN15 (claudin 15)
- CNPY2 (canopy FGF signaling regulator 2)
- CNTNAP2 (contactin associated protein 2)
- CPSF6 (cleavage and polyadenylation specific factor 6)
- CTBP2 (C-terminal binding protein 2)
- CYP51A1 (cytochrome P450 family 51 subfamily A member 1)
- DMWD (DM1 locus, WD repeat containing)
- DOCK6 (dedicator of cytokinesis 6)
- DPM2 (dolichyl-phosphate mannosyltransferase subunit 2, regulatory)
- DPYSL3 (dihydropyrimidinase like 3)
- ECH1 (enoyl-CoA hydratase 1)
- EN1 (engrailed homeobox 1)
- EPOR (erythropoietin receptor)
- EVL (Enah/Vasp-like)
- FAM149B1 (family with sequence similarity 149 member B1)
- FRY (FRY microtubule binding protein)
- GABRB3 (gamma-aminobutyric acid type A receptor subunit beta3)
- GJD2 (gap junction protein delta 2)
- H2AC11 (H2A clustered histone 11)
- HAUS5 (HAUS augmin like complex subunit 5)
- HDAC6 (histone deacetylase 6)
- HLF (HLF transcription factor, PAR bZIP family member)
- HNF4G (hepatocyte nuclear factor 4 gamma)
- HNRNPA3 (heterogeneous nuclear ribonucleoprotein A3)
- HNRNPAB (heterogeneous nuclear ribonucleoprotein A/B)
- HTR5A (5-hydroxytryptamine receptor 5A)
- HUNK (hormonally up-regulated Neu-associated kinase)
- HUS1 (HUS1 checkpoint clamp component)
- IL12A (interleukin 12A)
- JPT2 (Jupiter microtubule associated homolog 2)
- KCNS3 (potassium voltage-gated channel modifier subfamily S member 3)
- KDM3A (lysine demethylase 3A)
- KIF5C (kinesin family member 5C)
- KLHL20 (kelch like family member 20)
- LAP3 (leucine aminopeptidase 3)
- MYOZ2 (myozenin 2)
- NABP1 (nucleic acid binding protein 1)
- NOS2 (nitric oxide synthase 2)
- NOX4 (NADPH oxidase 4)
- NPAS2 (neuronal PAS domain protein 2)
- NPC1 (NPC intracellular cholesterol transporter 1)
- NPM1 (nucleophosmin 1)
- NPRL3 (NPR3 like, GATOR1 complex subunit)
- NPTN (neuroplastin)
- NPTX1 (neuronal pentraxin 1)
- NRG1 (neuregulin 1)
- NRP1 (neuropilin 1)
- NRXN2 (neurexin 2)
- NTRK2 (neurotrophic receptor tyrosine kinase 2)
- NUSAP1 (nucleolar and spindle associated protein 1)
- OGFOD3 (2-oxoglutarate and iron dependent oxygenase domain containing 3)
- OTUB1 (OTU deubiquitinase, ubiquitin aldehyde binding 1)
- PGRMC1 (progesterone receptor membrane component 1)
- PHKB (phosphorylase kinase regulatory subunit beta)
- PKP3 (plakophilin 3)
- POLE2 (DNA polymerase epsilon 2, accessory subunit)
- PPIL2 (peptidylprolyl isomerase like 2)
- PPP1CA (protein phosphatase 1 catalytic subunit alpha)
- PPP2R5C (protein phosphatase 2 regulatory subunit B'gamma)
- PPP6R1 (protein phosphatase 6 regulatory subunit 1)
- PRAMEF11 (PRAME family member 11)
- PRCP (prolylcarboxypeptidase)
- PRKX (protein kinase cAMP-dependent X-linked catalytic subunit)
- PRNP (prion protein (Kanno blood group))
- PSD4 (pleckstrin and Sec7 domain containing 4)
- PSMD10 (proteasome 26S subunit, non-ATPase 10)
- PTGES (prostaglandin E synthase)
- PTPN21 (protein tyrosine phosphatase non-receptor type 21)
- PWP1 (PWP1 homolog, endonuclein)
- REG1CP (regenerating family member 1 gamma, pseudogene)
- SERPINA6 (serpin family A member 6)
- SFI1 (SFI1 centrin binding protein)
- SLC14A2 (solute carrier family 14 member 2)
- SLC30A3 (solute carrier family 30 member 3)
- SLC5A6 (solute carrier family 5 member 6)
- SYK (spleen associated tyrosine kinase)
- SYNRG (synergin gamma)
- TAF6 (TATA-box binding protein associated factor 6)
- TBC1D1 (TBC1 domain family member 1)
- TCF12 (transcription factor 12)
- TCP10L3 (t-complex 10 like 3 (pseudogene))
- TMEM106C (transmembrane protein 106C)
- TPI1 (triosephosphate isomerase 1)
- TRPM3 (transient receptor potential cation channel subfamily M member 3)
- UBE2C (ubiquitin conjugating enzyme E2 C)
- UTP14A (UTP14A small subunit processome component)
- XBP1 (X-box binding protein 1)
- XK (X-linked Kx blood group antigen, Kell and VPS13A binding protein)
- XPNPEP1 (X-prolyl aminopeptidase 1)

Down-regulated or lower (103):
- ACSL5 (acyl-CoA synthetase long chain family member 5)
- ADAR (adenosine deaminase RNA specific)
- ADI1 (acireductone dioxygenase 1)
- ADSS2 (adenylosuccinate synthase 2)
- AHNAK (AHNAK nucleoprotein)
- AK2 (adenylate kinase 2)
- AKAP13 (A-kinase anchoring protein 13)
- ANKRA2 (ankyrin repeat family A member 2)
- ANKRD12 (ankyrin repeat domain 12)
- ARHGAP33 (Rho GTPase activating protein 33)
- ARID5A (AT-rich interaction domain 5A)
- ATXN7L1 (ataxin 7 like 1)
- AURKA (aurora kinase A)
- B3GALT1 (beta-1,3-galactosyltransferase 1)
- BBLN (bublin coiled coil protein)
- BCAP29 (B cell receptor associated protein 29)
- BHLHE40 (basic helix-loop-helix family member e40)
- BLOC1S1 (biogenesis of lysosomal organelles complex 1 subunit 1)
- BMAL1 (basic helix-loop-helix ARNT like 1)
- C14orf93 (chromosome 14 open reading frame 93)
- CABIN1 (calcineurin binding protein 1)
- CANT1 (calcium activated nucleotidase 1)
- CASKIN2 (CASK interacting protein 2)
- CASP10 (caspase 10)
- CCDC144A (coiled-coil domain containing 144A)
- CCL18 (C-C motif chemokine ligand 18)
- CCL8 (C-C motif chemokine ligand 8)
- CD81 (CD81 molecule)
- CD86 (CD86 molecule)
- CD8A (CD8 subunit alpha)
- CDK1 (cyclin dependent kinase 1)
- CENPC (centromere protein C)
- CENPN (centromere protein N)
- CHD3 (chromodomain helicase DNA binding protein 3)
- CHL1 (cell adhesion molecule L1 like)
- CLEC4E (C-type lectin domain family 4 member E)
- CLINT1 (clathrin interactor 1)
- CLN3 (CLN3 lysosomal/endosomal transmembrane protein, battenin)
- CLN5 (CLN5 lysosomal BMP synthase)
- CLUL1 (clusterin like 1)
- CNPPD1 (cyclin Pas1/PHO80 domain containing 1)
- COPB2 (coat protein complex I subunit beta 2)
- CPA4 (carboxypeptidase A4)
- CPNE6 (copine 6)
- CREBBP (CREB binding lysine acetyltransferase)
- DEK (DEK proto-oncogene)
- DNAH3 (dynein axonemal heavy chain 3)
- DOCK6 (dedicator of cytokinesis 6)
- DPP4 (dipeptidyl peptidase 4)
- DRAP1 (DR1 associated protein 1)
- DSP (desmoplakin)
- DST (dystonin)
- DVL2 (dishevelled segment polarity protein 2)
- ELOVL6 (ELOVL fatty acid elongase 6)
- EML3 (EMAP like 3)
- EP300 (EP300 lysine acetyltransferase)
- EPS8L1 (EPS8 signaling adaptor L1)
- ETHE1 (ETHE1 persulfide dioxygenase)
- FAM174B (family with sequence similarity 174 member B)
- FBXO38 (F-box protein 38)
- FLAD1 (flavin adenine dinucleotide synthetase 1)
- FOXO4 (forkhead box O4)
- GABRR2 (gamma-aminobutyric acid type A receptor subunit rho2)
- GNPAT (glyceronephosphate O-acyltransferase)
- GPRASP3 (G protein-coupled receptor associated sorting protein family member 3)
- GRB10 (growth factor receptor bound protein 10)
- GRID2 (glutamate ionotropic receptor delta type subunit 2)
- HAND2 (heart and neural crest derivatives expressed 2)
- HESX1 (HESX homeobox 1)
- HFE (homeostatic iron regulator)
- HLA-DPA1 (major histocompatibility complex, class II, DP alpha 1)
- HOXA11 (homeobox A11)
- IGF2R (insulin like growth factor 2 receptor)
- INF2 (inverted formin 2)
- ING1 (inhibitor of growth family member 1)
- KAZN (kazrin, periplakin interacting protein)
- KCND3 (potassium voltage-gated channel subfamily D member 3)
- LPGAT1 (lysophosphatidylglycerol acyltransferase 1)
- LRRC41 (leucine rich repeat containing 41)
- MAP4K4 (mitogen-activated protein kinase kinase kinase kinase 4)
- METTL4 (methyltransferase 4, N6-adenosine)
- MVB12B (multivesicular body subunit 12B)
- NGRN (neugrin, neurite outgrowth associated)
- NIPSNAP1 (nipsnap homolog 1)
- NOC2L (NOC2 like nucleolar associated transcriptional repressor)
- NRIP1 (nuclear receptor interacting protein 1)
- PAK6 (p21 (RAC1) activated kinase 6)
- PAPPA2 (pappalysin 2)
- PIK3R4 (phosphoinositide-3-kinase regulatory subunit 4)
- PLS1 (plastin 1)
- PRR5 (proline rich 5)
- PTK2B (protein tyrosine kinase 2 beta)
- RPAP1 (RNA polymerase II associated protein 1)
- RSU1 (Ras suppressor protein 1)
- SNHG20 (small nucleolar RNA host gene 20)
- STAT5B (signal transducer and activator of transcription 5B)
- TAT (tyrosine aminotransferase)
- TLR4 (toll like receptor 4)
- TSPAN3 (tetraspanin 3)
- TTC23 (tetratricopeptide repeat domain 23)
- USP14 (ubiquitin specific peptidase 14)
- ZNF821 (zinc finger protein 821)
- ZNF83 (zinc finger protein 83)
